CPC017 NPC 24H-angiogenesis inhibitor-10.0
Homo sapiens, Enrichr library LINCS L1000 Chem Pert

Set type: genes differentially expressed after treatment with a drug or compound
Resource: https://clue.io/

Up-regulated or higher (36):
- ADAM10 (ADAM metallopeptidase domain 10)
- ADH5 (alcohol dehydrogenase 5 (class III), chi polypeptide)
- AKAP13 (A-kinase anchoring protein 13)
- AP2S1 (adaptor related protein complex 2 subunit sigma 1)
- ARHGEF6 (Rac/Cdc42 guanine nucleotide exchange factor 6)
- ASRGL1 (asparaginase and isoaspartyl peptidase 1)
- CBLL1 (Cbl proto-oncogene like 1)
- CCL25 (C-C motif chemokine ligand 25)
- CD207 (CD207 molecule)
- CD40 (CD40 molecule)
- CDHR1 (cadherin related family member 1)
- CENPN (centromere protein N)
- COL8A2 (collagen type VIII alpha 2 chain)
- CPA4 (carboxypeptidase A4)
- CUL9 (cullin 9)
- DDX17 (DEAD-box helicase 17)
- DYNC2LI1 (dynein cytoplasmic 2 light intermediate chain 1)
- ECD (ecdysoneless cell cycle regulator)
- EPB41L1 (erythrocyte membrane protein band 4.1 like 1)
- ERLIN1 (ER lipid raft associated 1)
- GAR1 (GAR1 ribonucleoprotein)
- GRID2 (glutamate ionotropic receptor delta type subunit 2)
- HLA-DRA (major histocompatibility complex, class II, DR alpha)
- MAIP1 (matrix AAA peptidase interacting protein 1)
- NR0B1 (nuclear receptor subfamily 0 group B member 1)
- NR0B2 (nuclear receptor subfamily 0 group B member 2)
- PRKAG2 (protein kinase AMP-activated non-catalytic subunit gamma 2)
- PTK2B (protein tyrosine kinase 2 beta)
- PTPRJ (protein tyrosine phosphatase receptor type J)
- RBM15B (RNA binding motif protein 15B)
- RRP8 (ribosomal RNA processing 8)
- SASH3 (SAM and SH3 domain containing 3)
- SNCA (synuclein alpha)
- SYNGR3 (synaptogyrin 3)
- THAP11 (THAP domain containing 11)
- UBE2C (ubiquitin conjugating enzyme E2 C)

Down-regulated or lower (38):
- HESX1 (HESX homeobox 1)
- CRB1 (crumbs cell polarity complex component 1)
- CD164 (CD164 molecule)
- NPBWR2 (neuropeptides B and W receptor 2)
- HEMK1 (HemK methyltransferase 1, mitochondrial release factors N(5)-glutamine)
- ST3GAL6 (ST3 beta-galactoside alpha-2,3-sialyltransferase 6)
- GPR22 (G protein-coupled receptor 22)
- RARB (retinoic acid receptor beta)
- HBB (hemoglobin subunit beta)
- AKT1 (AKT serine/threonine kinase 1)
- BMP1 (bone morphogenetic protein 1)
- BLOC1S1 (biogenesis of lysosomal organelles complex 1 subunit 1)
- PIN1P1 (peptidylprolyl cis/trans isomerase, NIMA-interacting 1 pseudogene 1)
- ANK2 (ankyrin 2)
- ZNF821 (zinc finger protein 821)
- CDKN2D (cyclin dependent kinase inhibitor 2D)
- LHX1 (LIM homeobox 1)
- NRF1 (nuclear respiratory factor 1)
- HNRNPH2 (heterogeneous nuclear ribonucleoprotein H2)
- BEX4 (brain expressed X-linked 4)
- ZNF83 (zinc finger protein 83)
- SRCAP (Snf2 related CREBBP activator protein)
- ARTN (artemin)
- C6orf62 (chromosome 6 open reading frame 62)
- KCTD14 (potassium channel tetramerization domain containing 14)
- ARHGAP33 (Rho GTPase activating protein 33)
- AKT3 (AKT serine/threonine kinase 3)
- JPT2 (Jupiter microtubule associated homolog 2)
- VPS26C (VPS26 endosomal protein sorting factor C)
- UTP14A (UTP14A small subunit processome component)
- EPS8 (EGFR pathway substrate 8, signaling adaptor)
- ADAMTS7 (ADAM metallopeptidase with thrombospondin type 1 motif 7)
- DUOX2 (dual oxidase 2)
- BMP3 (bone morphogenetic protein 3)
- ZNF91 (zinc finger protein 91)
- AAGAB (alpha and gamma adaptin binding protein)
- ZNF862 (zinc finger protein 862)
- PMP22 (peripheral myelin protein 22)
